Organism: Homo sapiens
Source: Harmonizome dataset CMAP Signatures of Differentially Expressed Genes for Small Molecules
Set type: small molecule perturbation
Association: gene-small molecule associations by differential expression of gene following small molecule perturbation
Measurement: gene expression by microarray

Increased expression (100):
- RFTN1 (raftlin, lipid raft linker 1)
- TRIO (trio Rho guanine nucleotide exchange factor)
- MANF (mesencephalic astrocyte derived neurotrophic factor)
- LLPH (LLP homolog, long-term synaptic facilitation factor)
- AMBP (alpha-1-microglobulin/bikunin precursor)
- HSPA1A (heat shock protein family A (Hsp70) member 1A)
- CLIP2 (CAP-Gly domain containing linker protein 2)
- ZNF227 (zinc finger protein 227)
- KAZALD1 (Kazal type serine peptidase inhibitor domain 1)
- MXD4 (MAX dimerization protein 4)
- FAM13C (family with sequence similarity 13 member C)
- USP5 (ubiquitin specific peptidase 5)
- HSP90B1 (heat shock protein 90 beta family member 1)
- SLC9A3 (solute carrier family 9 member A3)
- MAP1A (microtubule associated protein 1A)
- SERPINH1 (serpin family H member 1)
- HSPA4L (heat shock protein family A (Hsp70) member 4 like)
- CD58 (CD58 molecule)
- HYOU1 (hypoxia up-regulated 1)
- DNAJB1 (DnaJ heat shock protein family (Hsp40) member B1)
- RFPL2 (ret finger protein like 2)
- LILRA4 (leukocyte immunoglobulin like receptor A4)
- TMEM41B (transmembrane protein 41B)
- SPRR1A (small proline rich protein 1A)
- GNB1L (G protein subunit beta 1 like)
- SH3BGR (SH3 domain binding glutamate rich protein)
- KLHL20 (kelch like family member 20)
- TSPYL2 (TSPY like 2)
- CSRP2 (cysteine and glycine rich protein 2)
- FGFR2 (fibroblast growth factor receptor 2)
- RPL10 (ribosomal protein L10)
- SCGB2A2 (secretoglobin family 2A member 2)
- PRSS16 (serine protease 16)
- SLC1A4 (solute carrier family 1 member 4)
- HERPUD1 (homocysteine inducible ER protein with ubiquitin like domain 1)
- FOSL2 (FOS like 2, AP-1 transcription factor subunit)
- HSPA5 (heat shock protein family A (Hsp70) member 5)
- PDE4D (phosphodiesterase 4D)
- GFPT1 (glutamine--fructose-6-phosphate transaminase 1)
- RNASE4 (ribonuclease A family member 4)
- FSTL3 (follistatin like 3)
- DNAJA1 (DnaJ heat shock protein family (Hsp40) member A1)
- ULBP2 (UL16 binding protein 2)
- SDF2L1 (stromal cell derived factor 2 like 1)
- DHRS2 (dehydrogenase/reductase 2)
- H2BC11 (H2B clustered histone 11)
- SLC24A3 (solute carrier family 24 member 3)
- DTX2 (deltex E3 ubiquitin ligase 2)
- AKAP12 (A-kinase anchoring protein 12)
- RUNX1 (RUNX family transcription factor 1)
- PTBP3 (polypyrimidine tract binding protein 3)
- USP2 (ubiquitin specific peptidase 2)
- ENTPD7 (ectonucleoside triphosphate diphosphohydrolase 7)
- GH1 (growth hormone 1)
- CSTA (cystatin A)
- HSPA6 (heat shock protein family A (Hsp70) member 6)
- NR4A2 (nuclear receptor subfamily 4 group A member 2)
- CRELD2 (CRELD disulfide isomerase 2)
- RGS2 (regulator of G protein signaling 2)
- TES (testin LIM domain protein)
- NR4A1 (nuclear receptor subfamily 4 group A member 1)
- RAB11B (RAB11B, member RAS oncogene family)
- RHO (rhodopsin)
- GLRX (glutaredoxin)
- PLA2G3 (phospholipase A2 group III)
- LILRB3 (leukocyte immunoglobulin like receptor B3)
- ANKRD6 (ankyrin repeat domain 6)
- MYL4 (myosin light chain 4)
- RGS12 (regulator of G protein signaling 12)
- BTG2 (BTG anti-proliferation factor 2)
- SCN1A (sodium voltage-gated channel alpha subunit 1)
- NPR3 (natriuretic peptide receptor 3)
- OSGIN1 (oxidative stress induced growth inhibitor 1)
- NEDD9 (neural precursor cell expressed, developmentally down-regulated 9)
- HSPH1 (heat shock protein family H (Hsp110) member 1)
- COL6A1 (collagen type VI alpha 1 chain)
- SEL1L (SEL1L adaptor subunit of SYVN1 ubiquitin ligase)
- NLK (nemo like kinase)
- SLC7A11 (solute carrier family 7 member 11)
- MYCL (MYCL proto-oncogene, bHLH transcription factor)
- P4HA2 (prolyl 4-hydroxylase subunit alpha 2)
- CUL4B (cullin 4B)
- MIR622 (microRNA 622)
- SIK1 (salt inducible kinase 1)
- ENGASE (endo-beta-N-acetylglucosaminidase)
- LPCAT3 (lysophosphatidylcholine acyltransferase 3)
- BMP4 (bone morphogenetic protein 4)
- GEM (GTP binding protein overexpressed in skeletal muscle)
- RFPL3 (ret finger protein like 3)
- HMOX1 (heme oxygenase 1)
- ZNF165 (zinc finger protein 165)
- ALOX12P2 (arachidonate 12-lipoxygenase pseudogene 2)
- ARTN (artemin)
- KRIT1 (KRIT1 ankyrin repeat containing)
- WDR62 (WD repeat domain 62)
- ATP6V0A1 (ATPase H+ transporting V0 subunit a1)
- HABP2 (hyaluronan binding protein 2)
- RNF43 (ring finger protein 43)
- ALDH3A1 (aldehyde dehydrogenase 3 family member A1)
- DNAJB4 (DnaJ heat shock protein family (Hsp40) member B4)

Decreased expression (99):
- EXTL2 (exostosin like glycosyltransferase 2)
- RRS1 (regulator of ribosome synthesis 1)
- H2AJ (H2A.J histone)
- FAM86B1 (family with sequence similarity 86 member B1 (gene/pseudogene))
- LSM2 (LSM2 homolog, U6 small nuclear RNA and mRNA degradation associated)
- LMNB1 (lamin B1)
- CYBC1 (cytochrome b-245 chaperone 1)
- PMS1 (PMS1 homolog 1, mismatch repair system component)
- BIK (BCL2 interacting killer)
- CDKN2AIP (CDKN2A interacting protein)
- NRIP1 (nuclear receptor interacting protein 1)
- TSEN2 (tRNA splicing endonuclease subunit 2)
- ACKR3 (atypical chemokine receptor 3)
- VWA1 (von Willebrand factor A domain containing 1)
- ZMAT3 (zinc finger matrin-type 3)
- TRIM45 (tripartite motif containing 45)
- COA7 (cytochrome c oxidase assembly factor 7)
- E2F8 (E2F transcription factor 8)
- HOXC13 (homeobox C13)
- GPR19 (G protein-coupled receptor 19)
- THAP7 (THAP domain containing 7)
- TMEM267 (transmembrane protein 267)
- RGS16 (regulator of G protein signaling 16)
- GLTP (glycolipid transfer protein)
- ABCA5 (ATP binding cassette subfamily A member 5)
- XRCC2 (X-ray repair cross complementing 2)
- ANKRD36B (ankyrin repeat domain 36B)
- ESRP2 (epithelial splicing regulatory protein 2)
- TRPS1 (transcriptional repressor GATA binding 1)
- OPN3 (opsin 3)
- RALA (RAS like proto-oncogene A)
- DHX38 (DEAH-box helicase 38)
- ACYP1 (acylphosphatase 1)
- BBS10 (Bardet-Biedl syndrome 10)
- OXR1 (oxidation resistance 1)
- STAG3L1 (STAG3 cohesin complex component like 1 (pseudogene))
- CILK1 (ciliogenesis associated kinase 1)
- CISH (cytokine inducible SH2 containing protein)
- YWHAH (tyrosine 3-monooxygenase/tryptophan 5-monooxygenase activation protein eta)
- QTRT1 (queuine tRNA-ribosyltransferase catalytic subunit 1)
- H1-3 (H1.3 linker histone, cluster member)
- HILPDA (hypoxia inducible lipid droplet associated)
- MYC (MYC proto-oncogene, bHLH transcription factor)
- IER2 (immediate early response 2)
- EGR3 (early growth response 3)
- IRX5 (iroquois homeobox 5)
- SMAD7 (SMAD family member 7)
- SPATA2L (spermatogenesis associated 2 like)
- NECTIN2 (nectin cell adhesion molecule 2)
- MCM3AP-AS1 (MCM3AP antisense RNA 1)
- MAFG (MAF bZIP transcription factor G)
- MOSPD3 (motile sperm domain containing 3)
- SETD6 (SET domain containing 6, protein lysine methyltransferase)
- PLK2 (polo like kinase 2)
- MICALL2 (MICAL like 2)
- ANKRD27 (ankyrin repeat domain 27)
- TFB2M (transcription factor B2, mitochondrial)
- SPAG1 (sperm associated antigen 1)
- SYTL2 (synaptotagmin like 2)
- RGS19 (regulator of G protein signaling 19)
- PSTPIP2 (proline-serine-threonine phosphatase interacting protein 2)
- CYP2J2 (cytochrome P450 family 2 subfamily J member 2)
- CCS (copper chaperone for superoxide dismutase)
- SLC29A2 (solute carrier family 29 member 2)
- BCL7B (BAF chromatin remodeling complex subunit BCL7B)
- TGIF1 (TGFB induced factor homeobox 1)
- MCMBP (minichromosome maintenance complex binding protein)
- RIPK4 (receptor interacting serine/threonine kinase 4)
- COCH (cochlin)
- PCOLCE2 (procollagen C-endopeptidase enhancer 2)
- ERCC8 (ERCC excision repair 8, CSA ubiquitin ligase complex subunit)
- DHRS3 (dehydrogenase/reductase 3)
- ZNF552 (zinc finger protein 552)
- FXN (frataxin)
- POLE2 (DNA polymerase epsilon 2, accessory subunit)
- TIMM50 (translocase of inner mitochondrial membrane 50)
- POLR3E (RNA polymerase III subunit E)
- DCK (deoxycytidine kinase)
- FHOD1 (formin homology 2 domain containing 1)
- C5 (complement C5)
- METTL25B (methyltransferase like 25B)
- NPY1R (neuropeptide Y receptor Y1)
- ULK1 (unc-51 like autophagy activating kinase 1)
- TESK2 (testis associated actin remodelling kinase 2)
- ID1 (inhibitor of DNA binding 1)
- LIN37 (lin-37 DREAM MuvB core complex component)
- AP3M2 (adaptor related protein complex 3 subunit mu 2)
- PGCKA1 (PDCD10 and GCKIII kinases associated 1)
- TRIM8 (tripartite motif containing 8)
- TRMT13 (tRNA methyltransferase 13)
- SMPD2 (sphingomyelin phosphodiesterase 2)
- SPIDR (scaffold protein involved in DNA repair)
- MAFB (MAF bZIP transcription factor B)
- KLF10 (KLF transcription factor 10)
- GFOD1 (Gfo/Idh/MocA-like oxidoreductase domain containing 1)
- DLEU2 (deleted in lymphocytic leukemia 2)
- METTL8 (methyltransferase 8, tRNA N3-cytidine)
- ZBTB10 (zinc finger and BTB domain containing 10)
- SCO2 (synthesis of cytochrome C oxidase 2)

Gene list: tanespimycin-6926
